# Hydroxyurea_A-172

Organism: Homo sapiens
Source: Harmonizome dataset Tahoe Therapeutics Tahoe 100M Perturbation Atlas
Set type: drug perturbation
Association: gene-drug perturbation associations by differential expression of gene following drug perturbation
Measurement: gene expression by RNA-seq

Hydroxyurea perturbation in A-172 cell line (Tahoe Therapeutics)

Increased expression (100):
- TRIO (trio Rho guanine nucleotide exchange factor)
- ABCA1 (ATP binding cassette subfamily A member 1)
- DCBLD2 (discoidin, CUB and LCCL domain containing 2)
- KCNMA1 (potassium calcium-activated channel subfamily M alpha 1)
- DLG1 (discs large MAGUK scaffold protein 1)
- FNDC3B (fibronectin type III domain containing 3B)
- FLNB (filamin B)
- HSPA5 (heat shock protein family A (Hsp70) member 5)
- SBF2 (SET binding factor 2)
- ATP13A3 (ATPase 13A3)
- GBE1 (1,4-alpha-glucan branching enzyme 1)
- AKT3 (AKT serine/threonine kinase 3)
- KLF7 (KLF transcription factor 7)
- RUNX1 (RUNX family transcription factor 1)
- SPTBN1 (spectrin beta, non-erythrocytic 1)
- ELL2 (elongation factor for RNA polymerase II 2)
- OGA (O-GlcNAcase)
- AUTS2 (activator of transcription and developmental regulator AUTS2)
- NAV2 (neuron navigator 2)
- MYOF (myoferlin)
- ZEB1 (zinc finger E-box binding homeobox 1)
- FBN1 (fibrillin 1)
- ZNF292 (zinc finger protein 292)
- GPC6 (glypican 6)
- NDRG1 (N-myc downstream regulated 1)
- SOD2 (superoxide dismutase 2)
- P4HA1 (prolyl 4-hydroxylase subunit alpha 1)
- BHLHE40 (basic helix-loop-helix family member e40)
- PLOD2 (procollagen-lysine,2-oxoglutarate 5-dioxygenase 2)
- CYLD (CYLD lysine 63 deubiquitinase)
- MXI1 (MAX interactor 1, dimerization protein)
- YWHAQ (tyrosine 3-monooxygenase/tryptophan 5-monooxygenase activation protein theta)
- TNFRSF10B (TNF receptor superfamily member 10b)
- SPAG9 (sperm associated antigen 9)
- DST (dystonin)
- HELZ (helicase with zinc finger)
- LOXL2 (lysyl oxidase like 2)
- ERO1A (endoplasmic reticulum oxidoreductase 1 alpha)
- SLC8A1 (solute carrier family 8 member A1)
- ERRFI1 (ERBB receptor feedback inhibitor 1)
- CCND1 (cyclin D1)
- THBS2 (thrombospondin 2)
- ANXA2 (annexin A2)
- PRELID2 (PRELI domain containing 2)
- SH3BP5 (SH3 domain binding protein 5)
- CDH13 (cadherin 13)
- XPO1 (exportin 1)
- SSBP2 (single stranded DNA binding protein 2)
- RHOBTB3 (Rho related BTB domain containing 3)
- NAMPT (nicotinamide phosphoribosyltransferase)
- C1orf21 (chromosome 1 open reading frame 21)
- TANC2 (tetratricopeptide repeat, ankyrin repeat and coiled-coil containing 2)
- YWHAZ (tyrosine 3-monooxygenase/tryptophan 5-monooxygenase activation protein zeta)
- CRIM1 (cysteine rich transmembrane BMP regulator 1)
- COL8A1 (collagen type VIII alpha 1 chain)
- ITGB1 (integrin subunit beta 1)
- SERPINE2 (serpin family E member 2)
- MDM2 (MDM2 proto-oncogene)
- HIVEP2 (HIVEP zinc finger 2)
- PICALM (phosphatidylinositol binding clathrin assembly protein)
- MEF2A (myocyte enhancer factor 2A)
- EGLN1 (egl-9 family hypoxia inducible factor 1)
- DTNA (dystrobrevin alpha)
- ANO6 (anoctamin 6)
- LDHA (lactate dehydrogenase A)
- NFAT5 (nuclear factor of activated T cells 5)
- PPP3CC (protein phosphatase 3 catalytic subunit gamma)
- KMT2E (lysine methyltransferase 2E (inactive))
- MSI2 (musashi RNA binding protein 2)
- NT5C2 (5'-nucleotidase, cytosolic II)
- RLF (RLF zinc finger)
- RICTOR (RPTOR independent companion of MTOR complex 2)
- PSD3 (pleckstrin and Sec7 domain containing 3)
- APBB2 (amyloid beta precursor protein binding family B member 2)
- STAT1 (signal transducer and activator of transcription 1)
- MARCHF6 (membrane associated ring-CH-type finger 6)
- AGPAT5 (1-acylglycerol-3-phosphate O-acyltransferase 5)
- ARRDC3 (arrestin domain containing 3)
- PDK3 (pyruvate dehydrogenase kinase 3)
- ZBTB20 (zinc finger and BTB domain containing 20)
- TFPI (tissue factor pathway inhibitor)
- ZMIZ1 (zinc finger MIZ-type containing 1)
- KDM6A (lysine demethylase 6A)
- ESYT2 (extended synaptotagmin 2)
- USP9X (ubiquitin specific peptidase 9 X-linked)
- CDC73 (cell division cycle 73)
- SP3 (Sp3 transcription factor)
- DPYSL3 (dihydropyrimidinase like 3)
- MLLT10 (MLLT10 histone lysine methyltransferase DOT1L cofactor)
- SDK1 (sidekick cell adhesion molecule 1)
- DYRK1A (dual specificity tyrosine phosphorylation regulated kinase 1A)
- MMP12 (matrix metallopeptidase 12)
- ADAM9 (ADAM metallopeptidase domain 9)
- SETD5 (SET domain containing 5)
- SEMA5A (semaphorin 5A)
- TENM3 (teneurin transmembrane protein 3)
- SKIC3 (SKI3 subunit of superkiller complex)
- WDFY1 (WD repeat and FYVE domain containing 1)
- PPP2R2A (protein phosphatase 2 regulatory subunit Balpha)
- AFF4 (ALF transcription elongation factor 4)

Decreased expression (100):
TMSB10, VIM, IGFBP3, SPARC, MT2A, MAP1B, HLA-B, S100A6, B2M, TIMP2, CSTB, LMNA, FTL, MYADM, FN1, PTMA, TAGLN2, HLA-C, HLA-A, MT1X, COL5A1, POTEF, S100A10, IFITM3, S100A11,
DIRAS3, IFITM1, PODXL, SRRM2, EIF1, LOC112694756, FTH1, PFN1, P4HB, CALR, AKAP12, ENO2, HERC4, MCL1, RPS19, SLC38A2, ACTG1, GAPDH, TPT1, MX2, RPS6, RPLP1, IFI6, RPLP2, GNAI2,
ISG15, RPL26, LGALS1, TBCA, RPS8, ASH1L, CHD9, SUCNR1, RPL37A, BSG, PSMA7, CYTH3, SERF2, LY6E, GNB1, MRPS6, RPL35A, CENPF, AKAP9, RPS3, RPS13, RPL36, IFI27, TPI1, TUBB4B,
BPTF, C6orf62, SEC16A, ASPM, RPS27, MNT, ARPC1B, C1D, PITPNC1, S100A4, MRC2, TAPBP, ECM1, CYB5R3, RPL28, RPS15, HSPB1, RRBP1, SMIM44, RPL31, RPL7A, GOLGB1, PCDH7, TPM4, COX4I1
